SNRPB
Homo sapiens, CM4AI KOLF21J CRISPRi Gene Perturbation Atlas, Harmonizome

Up-regulated genes (276):
ZCCHC4, SLC39A5, TNFSF9, RCAN2, LMNTD1, MNX1, TRIM72, MPHOSPH9, KCNA7, SPACDR, NOMO1, BRDT, MCIDAS, ACRBP, NSG2, IL5RA, NYAP2, KCNH1, EXD1, GATA5, GNG8, PDF, GSC, PTGDR, RBM44,
GLRA3, H2AC6, RGS11, CARMIL3, RBBP7, CARD18, UGT8, XPR1, PDYN, MT1E, B3GNT2, GRK5, ERMN, ARMC3, LRTM3, ARMCX6, TEX29, GNPDA2, SPEGNB, SPAG8, TBC1D3I, AMBP, PPM1J, CRB1, WDR93,
CAPRIN2, ZNF717, P2RX1, LOC124902436, COL7A1, DYNAP, LOC124903233, SLC25A23, CNKSR2, ZFYVE1, MYOM2, G6PD, OTP, NUPR1, CNIH2, DACT3, C9orf43, ULBP3, BHMT2, VN1R1, PLGLB1, PCDHB10, MAP3K3, MYH3, NDUFAF2,
MYZAP, TRPC1, NPIPB2, LMX1A, RNF183, SIX6, ARL13A, GMPPB, CRYBA4, SPPL2A, NGB, HASPIN, FBXO47, ZNF581, PARVG, PLEKHG7, CCDC78, FAM222A, ATOH1, H4C11, E2F8, GOLGA6B, H4C14, SLC25A41, C16orf78,
DOK3, SERPINB7, PITX3, GRINA, ADAM18, BAAT, DSG1, PPEF1, S100A1, NONO, CAD, CEPT1, APBB1IP, RPS6KA3, UBE2QL1, ISL2, NME5, PCDHGC3, AXDND1, PEX5L, HLA-G, H4C8, LARS2, HCLS1, PTPN20,
SAXO3, GBX1, INVS, GFY, HAS1, SP6, FANCD2, DHX8, B4GALNT2, MPL, UNC13C, KRTAP5-11, KCNJ8, IRX3, C11orf24, GAD1, TIGD3, TCEA3, IL32, IL17B, SPATA25, ZIC4, CD34, SLC35D3, ARHGAP25,
OR10H1, FCER1G, C5orf46, SPDEF, ADGB, CCDC154, IQCK, CATSPERQ, PCDHGA11, LCN1, SPDYE4, ANKRD62, PAWR, SHISA7, DPH1, PVRIG, MRLN, COX6A2, ARG1, PTK6, PGAM4, SULT1A4, EFCAB7, C4BPB, NRGN,
RHOXF2, ANKRD34A, INSM1, KCNJ4, SLC26A9, HMX3, SLC30A6, NALCN, GOLGA8R, NLRP6, LYRM4, SHBG, SPINK9, DEPDC7, SLC5A11, FBXO48, TTLL13, CCR9, KLRK1, C20orf204, THRSP, C1QL3, ASCL2, COG5, PCDHA7,
SPOCK2, LRRC38, MS4A5, BCL2A1, ASIC4, SMYD3, KDELR3, PSORS1C1, SLC36A3, MEOX2, GPR85, C1orf87, MYADML2, CD86, JAML, KIF13A, CSF1R, SLC4A1, AR, GNRHR, SERPINB4, PRPH, ABLIM3, SIM1, HGF,
CTNND2, SLC28A3, CRYZ, ZNF835, BTBD19, CCR6, GZMM, RGS21, SERPINE1, HUS1B, CARD6, LGALS4, NR4A3, KLHDC1, RAD51AP2, SPMAP2L, LST1, CEP95, TIMM10B, CTSS, KIF19, RASD2, HIPK4, C1QTNF1, MYOC,
KCTD15, MAN2A1, CLCNKA, TBCB, RGCC, THSD1, CTXND1, PNP, SPATA18, CCDC42, ZIC1, CLIP2, NBPF1, MBLAC1, MILR1, EXOC3L1, CCDC89, TRPC5OS, MMRN1, ZNF10, ZNF837, TGM6, CPSF4L, WNT10B, MFAP4,
PGA5
